Organism: Homo sapiens
Source: Harmonizome dataset GEO Signatures of Differentially Expressed Genes for Viral Infections
Set type: virus perturbation
Association: gene-virus associations by differential expression of gene following viral infection
Measurement: gene expression by microarray

Increased expression (299):
SOCS3, KHDC1L, GOLPH3L, YTHDF3, BMERB1, ASIP, CACNA1S, NUBP1, RPF2, SERPINB4, SCARB2, CYBB, NOL4, EIF4E3, C16orf90, TMEM209, NHLH1, SNAP23, PPFIA3, METAP1, ICAM1, ZNFX1, IDO1, OLFM4, FAS,
ALPL, MARVELD3, IFITM3, MRPL32, PSMD13, PSMA7, MTPN, ITGB1BP1, FBXO4, WDR74, STIP1, PSME2, SDAD1, PTGES, KREMEN2, ADGRE1, NCOA3, GNG12, DCUN1D5, NR1H3, CCL13, STX16, TGFA, TNFRSF9, RAB39A,
RGS16, LYPD8, EIF1AX, NCLN, UBE2J2, MSN, PLEKHJ1, GLRX, NABP1, FBXO43, NOD1, TIMM10, ZNF324, RAB5IF, CHRNA7, CREB3, C1orf52, LTO1, ISCA2, UBA6, ADAM9, CIB1, PPAN, VWA5A, RANBP1,
HAX1, OAS1, PIWIL4, EIF2S1, CCDC134, MED1, PDCD6, PAFAH1B2, CREM, ZNF593, ADAR, ISY1-RAB43, RND1, FBXL5, EIF2S2, TAOK3, SDHAF2, LEPROTL1, ELL2, SPTLC2, RARS1, LASP1, DRD4, RNF222, SLC15A4,
CD160, VAPA, PTP4A1, PRF1, EPHA2, NECTIN2, GFER, DOCK5, IL18BP, DDX19A, SLPI, UBA7, UFD1, PRELID3B, TCEA1, CTPS1, NBN, AFG2B, RMP64, SPATA9, PGLYRP2, LILRB4, NMD3, PMM2, HSPBAP1,
SRA1, ONECUT2, ZMAT2, TGM1, FANCA, PAX8, UTP23, CCNL2, ANKFY1, SRGAP2, SUN3, NAF1, GNG2, TMEM51, NCKAP1L, TDRD7, CLTB, PPA1, GLIPR2, DSE, NASP, IFI35, DNAJB11, MITD1, IL13RA2,
HAT1, NPLOC4, CXCL13, PEX5L, FOXI2, MINDY3, TMEM37, NUMA1, NMI, SELE, SPINT4, ZFAND2A, HNRNPUL1, PSMG4, SUFU, OAS3, DDIT3, SLCO3A1, TIFAB, ATP6V1H, A1BG, DDX10, AK2, RBM22, DDX55,
TAP2, GTF2F2, ZMYND19, SLC16A6, CNDP2, PIGA, UBE2L6, SZRD1, WDR43, LRRC55, TAF5L, BZW1, SYS1, RSBN1L, WFS1, TSPAN31, GGCT, ADGRB1, TMEM167A, DIRAS1, FBXL19, UFM1, ADGRG7, SAA1, DNAJA2,
GCH1, SURF4, ZNF655, KRIT1, VIPAS39, PTPN7, STX11, GPNMB, ARG2, CPAP, UNC13A, IGFBP1, PRKAA1, GPR84, OSTC, EIF1AD, SLC35B1, SEC23B, TSR1, OTUD3, SMAD3, MTMR9, TTLL11, GRK2, GBP4,
ATAD1, DLX2, PIK3C2A, KRTAP13-1, STING1, WDR75, HYOU1, CD53, MRPS18B, TMED10, WDR70, FASTKD3, DNAJC21, MRPL47, MAPKAPK2, EXOC5, NID1, IRF9, SMNDC1, PLEKHA7, SLC7A5, RPP38, SERPINE1, FBXO6, IFRD1,
UPP1, TRIM25, LRRC8C, UBD, AGRN, SEC61A1, TAPBPL, SH3TC1, NUFIP1, TFG, USO1, IL18R1, MAB21L3, PIGM, RBPJ, FUBP1, LZIC, IL20RA, ZP2, MEMO1, FPR2, OR51E1, LTV1, TNF, EPPK1,
RNF121, SLC36A3, OXSM, ARPC5, GOSR1, MTHFD2, PRKCD, ABHD2, RAB35, STAT1, PTRH1, SUSD6, TYR, FNDC7, GTF3C6, SAMD4B, COL5A2, COL25A1, RBFOX2, PNO1, INO80E, TRAPPC5, MYBBP1A, RINT1

Decreased expression (300):
FHIP2A RPS25 OSBPL6 PIAS1 BBS7 FBXO21 PRKD3 SMARCA2 KLHL21 ATP8A2 LYRM7 EHMT1 ABHD4 VLDLR GCHFR TSLIG2 THOC7 SLC4A3 TM7SF2 UBR1 ASXL2 RPL6 TEX2 ADAM28 BCKDHA
SPEF1 ARGLU1 MYL12A PLCH2 GIGYF1 SEC63 NEK1 NR3C1 LUC7L2 CNTLN SGPP1 ASB14 CCDC28A SAP18 KIF2A ARHGAP12 KLC4 HOOK3 IFT140 ANAPC5 LRP6 NCAN TDRD3 ZNF551 ZC3H4
ACOX1 MAP3K2 THSD4 LRIG1 DDX11 GUCY1A1 SETD7 TMEM144 CD59 WWTR1 GUF1 LUC7L3 SEPTIN2 POLR3G UEVLD TTLL5 WDFY3 IPO8 CSDE1 DAB1 ARPC1A GFRA1 ZNF32 CSAD HELZ
CHD3 MYO6 CCDC39 NUDT7 ZNF148 LINGO1 FAM76A TMEM216 EIF4B CRYBG3 TTC23 KCNG2 BEST1 RASSF8 TRNP1 ASF1A SLC35A5 C1GALT1 BAIAP2L1 CDC14B ZNF322 APH1B SPRY3 HOXB6 SMC1A
EDIL3 RPS16 GNPNAT1 FREM2 TLN2 GABRA3 PPP1R42 DNAAF9 DACH1 SEMA3C SVOPL SRPK2 C1QTNF3 NPHP1 TNNC1 YY1 POLR2B MTA3 CFH WDSUB1 TAMALIN WDR35 XRCC1 PBRM1 LRRC8B
XIRP2 MOSMO DCUN1D4 CRIP1 MPC1 SOX4 SLC45A4 ZRANB1 TTC13 ATP5F1A KIDINS220 PAIP2B BCAS3 GLG1 PKD2 CRACDL TMEM218 LPGAT1 JAG1 CADPS2 TMEM64 PNPLA8 TTYH3 HDAC9 HIPK3
EPM2AIP1 CALML4 LDAF1 RSPH3 MAFA TBCK MTUS1 ZFPM2 RAP2A ANKRD13A YEATS2 THTPA PIP4K2C YLPM1 GLT8D2 HS6ST2 CTBP1 VPS13A FAM120C VOPP1 MACROD1 FBXO25 ERG PPFIA1 TM2D2
PDE3A BBS9 SLC25A4 CFAP20DC COQ8A HADHB CMC1 UBE2E3 CLEC16A TBC1D16 NDUFS8 WDR90 ANKRD12 SCGB3A2 XPO4 EFNA3 ADCK5 SETX TOP2B DYNC2H1 TSHB SLC30A7 RPL10 SPINT1 ING1
TMEM53 RPL5 HTRA3 MPRIP SVIL RASGRF1 PLEKHH3 ADH1C CST6 SLC26A11 GNG5 WNT10B TAOK1 PDXDC1 NXNL2 NDUFA5 HSBP1L1 C5orf34 OGA FUT8 SCRIB POMT1 STAU2 WDR45 CDC27
SCAMP1 MYLK3 IFT46 SMAD4 RAB38 TPK1 POLK ROBO2 APPL2 RSPO2 CKM NDUFS1 BOLA1 ZMYM4 PFKM ZCWPW2 DCTN2 PLK5 KIFAP3 MPV17 CTXN1 SOD1 IDS PPIP5K1 MUC15
QSER1 MYH10 ARHGDIG ARL6IP1 COL8A1 SIPA1L1 SERPINE2 CMTM4 TOB1 GNAQ LGI4 TBCEL PLAGL1 ZNF667 CLIC5 ARF3 SVIP KCNK7 NR1D2 FAM184A PDZD2 PCDHB3 ODAD4 SHISA7 CLPB
ATP5IF1 GOLIM4 CADM1 SMYD3 ASNSD1 MAGI2 GRIA2 CARF CATSPERE FRS2 FGF12 COG4 DYNC2I1 ZNF367 ADAM10 PTEN SLC17A5 RPL31 INSR MAGIX CHRM3 SHPRH NDUFA7 DGKB KIF16B

Set: SARS-CoV MA15_Day2-C57BL6_None_GSE50878
Study: GSE50878
Link: http://www.ncbi.nlm.nih.gov/geo/query/acc.cgi?acc=GSE50878
